Organism: Homo sapiens
Source: Harmonizome dataset CM4AI KOLF21J CRISPRi Gene Perturbation Atlas
Set type: gene perturbation
Association: gene-gene perturbation associations by differential expression of gene A following perturbation of gene B
Measurement: gene expression by RNA-seq

Increased expression (297):
F10, B3GNT8, LGR6, TMEM121, OTOP2, VAV1, SMTNL1, ASPG, KLK7, ESR1, HSD3B7, FFAR4, CD300E, LRRC36, CHRNB3, CBLIF, CATSPERT, TAFA1, ETV3L, UPP2, TP53INP2, FGF4, ZPBP, ART1, DNAH1,
GFAP, TUBB1, RNASE6, GJB5, FAM161B, CEP295NL, KCNJ4, TMEM191C, DRICH1, CHRND, GIP, SERPINA12, PTX3, IL22RA1, UGT1A9, EPPIN, PCDHB1, HGD, TBX15, GABRA4, LEP, CIITA, FAM9B, OR52E5, TRPC5OS,
BMP3, LGALS4, RSPH1, AIPL1, FAM181B, TPPP, DLX4, OCM2, LRRC10B, CLCF1, FBLN7, C11orf87, BRINP2, SUSD2, GCKR, POSTN, DRP2, KRTAP5-2, LOC105378220, CIMIP2A, C3AR1, RAG2, PNLIPRP2, ELOVL3, FIMP1,
CEACAM5, OR1C1, ASB9, TMEM190, GC, LY6H, PRDM7, OR6N1, NECTIN4, H2BK1, GREP1, GARIN6, TEX55, H2AP, SOFU1, CCDC198, DNAI7, MACIR, NSG2, CFAP65, PCLAF, NDP, SOAT2, SHC4, PIGZ,
TSSK4, FER1L6, MYT1L, SIX3, TMPRSS11A, HLX, LAPTM5, INHBC, LURAP1L, SRMS, NAPSA, TAS2R5, PCDHA3, PLEK2, PLB1, CCDC121, LECT2, CFAP45, BHLHA9, ZIC4, LRIT2, ANXA13, DAO, LGALS7B, KLHL38,
UCN, MEIG1, TMIGD2, C11orf91, GLOD5, MAP3K19, SLC6A12, TAF7L, CREG2, FAM209B, ODF1, TTC9B, PRR23A, KLHL1, POF1B, FZD1, CMTM5, DRD2, PCDHGB2, ACOX2, FNDC1, RSAD2, EDN2, GABRB1, CST7,
VWA3A, SST, SLC25A34, ADAP2, FAIM2, SERPINB5, OPTC, CLEC18B, SMPD1, GOLGA8N, OR52N5, EIF4E1B, LGALS12, TMPPE, PRPH, LRRC19, ABCG8, TPPP3, AGAP2, PRSS33, TMEM31, ATP10B, PLCD4, RGS4, NLRP14,
SHOX, ABCA13, NUTM2D, AOC1, GH2, GPR17, AHSG, SDSL, FGF10, STOML3, ADRA1D, TAS2R19, TMEM45B, ZBED6, GALNT15, ALLC, LRRC31, ABCA10, ZNF648, EIF3CL, NLRP3, C9orf57, MMRN1, MAP1S, MRPS5,
RGPD8, RSBN1, CSP2, LRIG2, VARS2, FAM24B, RASGEF1C, PLP2, ALS2, STX4, SHANK2, LIN52, ATXN2, KDM3A, CCNP, SLC25A21, UBR5, PCK2, CD81, PTCD3, JMJD8, ISG20, DPEP3, PM20D1, CPPED1,
EIF3E, METTL2B, LRRC47, MARCHF7, TTLL7, SLC4A9, RIT1, ISG20L2, NPTXR, DCTN5, ABHD14B, BFSP1, CTXN1, TYW5, BAK1, RASGRP1, CCDC9, SNAP25, FBXL16, XPO6, MMP9, ZNF148, CCDC102A, PDGFRB, HECA,
IDE, DROSHA, SIK3, SRP9, HAUS4, EPB41L2, ARHGEF4, TSPAN18, SNTA1, SMIM10L1, SNAPIN, PCDHA1, MAGEL2, TZMP1, C11orf42, SH3GL2, RGS3, MYBPC2, ABHD14A, INHA, PHC2, PLCL1, STK31, PCDH17, TAF9,
SLC35F5, UGT8, HDAC7, BLCAP, ZNF669, WDR36, GGA3, ORC2, CTNNAL1, PTPN3, LIAT1, RRM2, ZNF501, ATN1, CCR5AS, TRABD, EXOSC5, THAP11, ZWILCH, ZNF410, ULK2, VPS26B

Decreased expression (160):
ANKMY1, SFRP5, FANK1, CATSPER4, TNFRSF11B, CFAP46, CTHRC1, CRYZL2P-SEC16B, GDF3, IDNK, ANKFN1, UBE2QL1, GP6, NLRC5, TSPAN10, NPPA, PPP2R1A, RNF113B, ZNF583, COL7A1, CD86, CXCL1, ATAD3C, C6orf52, HORMAD2,
GRM2, RHOV, ARHGEF25, ALOX15, NEK1, IL32, GABRA2, RGPD1, PKHD1L1, LIMCH1, CNGB3, LY6G6D, BCL2L10, C9orf43, SPMIP8, DUSP29, RNF227, GPX2, PLAC1, SEZ6L, SYNPO, SCT, SLC47A2, CDH15, MYZAP,
ERP29, ABCE1, FA2H, RPRML, GDF5, MROH9, CHMP7, CYP46A1, NRG2, MVD, YWHAZ, ARHGAP25, NMNAT2, SMURF2, TACO1, ADAMTS16, KCTD8, CCDC34, EEIG2, MAFK, ABCC8, RELT, SWSAP1, PLEKHF1, PAN2,
CCDC172, HTRA3, MMP26, ASNS, ZNF692, KPNA1, PIP5K1A, NT5M, ABCD3, MICU1, CPAMD8, RNF157, TEX15, ZNF2, CACNB3, CORO2A, GARIN1B, DDX6, RFX5, MPLKIP, H2AC25, SAXO2, RSPH14, SPATA1, AGPAT3,
MXRA8, GADL1, PDE4B, REEP3, SKA1, SAP30, CBLC, SLC49A4, CLASP1, DUSP1, ZNF665, CDK9, TTF1, DTD2, UPRT, TACC2, PEF1, MMS19, RAB5B, DOCK6, CETN2, CLN3, SLC6A6, MAOB, TM9SF1,
CPN1, MYEF2, DOP1B, CIART, DUSP2, CNEP1R1, MEDAG, ZNF850, LPAR4, FBH1, CCNE2, ZDHHC14, MYNN, TMEM126A, EXOC5, POLR2J, MYL12A, GPR157, PPP1R14B, BRF1, ZNF233, PDCD2L, PTAR1, CCPG1, COMMD4,
MRPL39, TUFM, PAM16, MALRD1, TRAF3IP2, TMCO6, WDR25, CCDC85B, FBXO7, ZNHIT1

Gene list: RILPL2
Rab interacting lysosomal protein-like 2. This gene encodes a protein that contains a rab-interacting lysosomal protein-like domain. This protein may be involved in regulating lysosome morphology. This protein may also be a target for the Hepatitis C virus and assist in viral replication. Alternate splicing results in multiple transcript variants. [provided by RefSeq, Jan 2015] (NCBI Entrez Gene Database, 196383)
